Organism: Homo sapiens
Source: Enrichr library LINCS L1000 Chem Pert
Set type: genes differentially expressed after treatment with a drug or compound
Resource: https://clue.io/

Up-regulated or higher (65):
ATP2B1, BCR, CCKAR, CCP110, CEP72, COCH, CRBN, CST6, CTBP2, CUL9, DCAF11, DDX31, DNM1L, EDA2R, ERC2, GSAP, HNF4A, HSD17B11, HSPA1L, HTR3A, HTR5A, ICOS, IFNGR1, INE1, INF2,
ING1, IRS4, ITGA2B, ITGBL1, MAP2K2, MEIS3P1, MT1G, MTMR7, NBR1, NCR3, NPC1, NQO2, NUDT7, PAX4, PLCE1, PLSCR2, PLVAP, PLXDC1, PLXNA1, PLXNB1, PODXL, POLR1HASP, POLR3F, PPFIBP2, PPP6R1,
RFPL2, RGS5, RIMS2, RNASEH2A, SLC22A1, SLC29A1, SPPL2B, SQLE, TRIM13, ZNF839, ZNF84, ZNF93, ZNRF4, ZPBP, ZRSR2

Down-regulated or lower (70):
- COPS8 (COP9 signalosome subunit 8)
- CD86 (CD86 molecule)
- GFI1B (growth factor independent 1B transcriptional repressor)
- RAB27A (RAB27A, member RAS oncogene family)
- CETP (cholesteryl ester transfer protein)
- C6orf62 (chromosome 6 open reading frame 62)
- GATA3 (GATA binding protein 3)
- FMO2 (flavin containing dimethylaniline monoxygenase 2)
- AP3S2 (adaptor related protein complex 3 subunit sigma 2)
- CEP135 (centrosomal protein 135)
- CHST3 (carbohydrate sulfotransferase 3)
- CD7 (CD7 molecule)
- SASH3 (SAM and SH3 domain containing 3)
- FGFR1 (fibroblast growth factor receptor 1)
- OXCT1 (3-oxoacid CoA-transferase 1)
- AGGF1 (angiogenic factor with G-patch and FHA domains 1)
- TIMELESS (timeless circadian regulator)
- SRC (SRC proto-oncogene, non-receptor tyrosine kinase)
- FOLH1 (folate hydrolase 1)
- TOR1A (torsin family 1 member A)
- BID (BH3 interacting domain death agonist)
- ARHGAP25 (Rho GTPase activating protein 25)
- LAMA3 (laminin subunit alpha 3)
- ATXN7L1 (ataxin 7 like 1)
- APPBP2 (amyloid beta precursor protein binding protein 2)
- CCL5 (C-C motif chemokine ligand 5)
- GTF2E2 (general transcription factor IIE subunit 2)
- BAHD1 (bromo adjacent homology domain containing 1)
- GOLGA2 (golgin A2)
- APOD (apolipoprotein D)
- ATP6V1D (ATPase H+ transporting V1 subunit D)
- DAXX (death domain associated protein)
- EHMT1 (euchromatic histone lysine methyltransferase 1)
- DEGS1 (delta 4-desaturase, sphingolipid 1)
- STAT5B (signal transducer and activator of transcription 5B)
- AURKA (aurora kinase A)
- HSPH1 (heat shock protein family H (Hsp110) member 1)
- TGFBR2 (transforming growth factor beta receptor 2)
- CDC14B (cell division cycle 14B)
- ZSCAN18 (zinc finger and SCAN domain containing 18)
- ASS1 (argininosuccinate synthase 1)
- BCAT2 (branched chain amino acid transaminase 2)
- ASH1L (ASH1 like histone lysine methyltransferase)
- CD27 (CD27 molecule)
- MELK (maternal embryonic leucine zipper kinase)
- FIS1 (fission, mitochondrial 1)
- KIFBP (kinesin family binding protein)
- ABHD5 (abhydrolase domain containing 5, lysophosphatidic acid acyltransferase)
- EML3 (EMAP like 3)
- SATB1 (SATB homeobox 1)
- HADHA (hydroxyacyl-CoA dehydrogenase trifunctional multienzyme complex subunit alpha)
- ADD3 (adducin 3)
- ZSCAN2 (zinc finger and SCAN domain containing 2)
- COQ9 (coenzyme Q9)
- CETN3 (centrin 3)
- CRB1 (crumbs cell polarity complex component 1)
- H2AC11 (H2A clustered histone 11)
- AKT1 (AKT serine/threonine kinase 1)
- SCAND1 (SCAN domain containing 1)
- HROB (homologous recombination factor with OB-fold)
- ZDHHC6 (zDHHC palmitoyltransferase 6)
- CYP1A1 (cytochrome P450 family 1 subfamily A member 1)
- CIAO3 (cytosolic iron-sulfur assembly component 3)
- PLSCR1 (phospholipid scramblase 1)
- BOLA1 (bolA family member 1)
- B3GALT1 (beta-1,3-galactosyltransferase 1)
- DUSP3 (dual specificity phosphatase 3)
- ESRRA (estrogen related receptor alpha)
- ATP9A (ATPase phospholipid transporting 9A)
- RNH1 (ribonuclease/angiogenin inhibitor 1)

Gene set: CPC014 A549 24H-s1118-10.0
